# CPC014 HEPG2 6H-s1527-10.0

Organism: Homo sapiens
Source: Enrichr library LINCS L1000 Chem Pert
Set type: genes differentially expressed after treatment with a drug or compound
Resource: https://clue.io/

Up-regulated or higher (83):
- CHRNA3 (cholinergic receptor nicotinic alpha 3 subunit)
- CRAT (carnitine O-acetyltransferase)
- EIF5A (eukaryotic translation initiation factor 5A)
- ACSBG1 (acyl-CoA synthetase bubblegum family member 1)
- FAIM (Fas apoptotic inhibitory molecule)
- NUSAP1 (nucleolar and spindle associated protein 1)
- BATF (basic leucine zipper ATF-like transcription factor)
- BAHCC1 (BAH domain and coiled-coil containing 1)
- APOE (apolipoprotein E)
- CACNG5 (calcium voltage-gated channel auxiliary subunit gamma 5)
- DNAI2 (dynein axonemal intermediate chain 2)
- TSPAN3 (tetraspanin 3)
- NAXD (NAD(P)HX dehydratase)
- CHRNA9 (cholinergic receptor nicotinic alpha 9 subunit)
- SPP1 (secreted phosphoprotein 1)
- HSPG2 (heparan sulfate proteoglycan 2)
- DNAH6 (dynein axonemal heavy chain 6)
- ATP2B1 (ATPase plasma membrane Ca2+ transporting 1)
- SH3BP5 (SH3 domain binding protein 5)
- CD244 (CD244 molecule)
- AQP1 (aquaporin 1 (Colton blood group))
- ADH5 (alcohol dehydrogenase 5 (class III), chi polypeptide)
- COPS7A (COP9 signalosome subunit 7A)
- RNH1 (ribonuclease/angiogenin inhibitor 1)
- ASXL2 (ASXL transcriptional regulator 2)
- PPARG (peroxisome proliferator activated receptor gamma)
- TMEM230 (transmembrane protein 230)
- FBXO21 (F-box protein 21)
- CCNG2 (cyclin G2)
- CCR9 (C-C motif chemokine receptor 9)
- C1QA (complement C1q A chain)
- SPAG7 (sperm associated antigen 7)
- NQO1 (NAD(P)H quinone dehydrogenase 1)
- ARIH2 (ariadne RBR E3 ubiquitin protein ligase 2)
- MVB12B (multivesicular body subunit 12B)
- CYLD (CYLD lysine 63 deubiquitinase)
- CACNG4 (calcium voltage-gated channel auxiliary subunit gamma 4)
- GAS2 (growth arrest specific 2)
- ATP11A (ATPase phospholipid transporting 11A)
- HNF4A (hepatocyte nuclear factor 4 alpha)
- YRDC (yrdC N6-threonylcarbamoyltransferase domain containing)
- MTCL1 (microtubule crosslinking factor 1)
- OLFML2B (olfactomedin like 2B)
- ARHGAP33 (Rho GTPase activating protein 33)
- CLEC7A (C-type lectin domain containing 7A)
- CLCN7 (Cl-/H+ antiporter 7)
- HLTF (helicase like transcription factor)
- DSG2 (desmoglein 2)
- NPAT (nuclear protein, coactivator of histone transcription)
- CREB1 (cAMP responsive element binding protein 1)
- COL1A1 (collagen type I alpha 1 chain)
- GAA (alpha glucosidase)
- ATP5F1D (ATP synthase F1 subunit delta)
- IKBKE (inhibitor of nuclear factor kappa B kinase subunit epsilon)
- DNASE1L1 (deoxyribonuclease 1 like 1)
- C1QB (complement C1q B chain)
- CEP135 (centrosomal protein 135)
- SLC5A6 (solute carrier family 5 member 6)
- AK2 (adenylate kinase 2)
- CMKLR1 (chemerin chemokine-like receptor 1)
- SLC27A3 (solute carrier family 27 member 3)
- CCL5 (C-C motif chemokine ligand 5)
- CDH3 (cadherin 3)
- ACSL5 (acyl-CoA synthetase long chain family member 5)
- HBB (hemoglobin subunit beta)
- JPT2 (Jupiter microtubule associated homolog 2)
- HLF (HLF transcription factor, PAR bZIP family member)
- CD40 (CD40 molecule)
- TM9SF2 (transmembrane 9 superfamily member 2)
- DKK3 (dickkopf Wnt signaling pathway inhibitor 3)
- HEBP1 (heme binding protein 1)
- EHMT1 (euchromatic histone lysine methyltransferase 1)
- DTNB (dystrobrevin beta)
- REX1BD (required for excision 1-B domain containing)
- APMAP (adipocyte plasma membrane associated protein)
- NUDT7 (nudix hydrolase 7)
- PNMA2 (PNMA family member 2)
- HTR5A (5-hydroxytryptamine receptor 5A)
- CROCC (ciliary rootlet coiled-coil, rootletin)
- FAM184A (family with sequence similarity 184 member A)
- IKBKB (inhibitor of nuclear factor kappa B kinase subunit beta)
- ASRGL1 (asparaginase and isoaspartyl peptidase 1)
- ATP2C1 (ATPase secretory pathway Ca2+ transporting 1)

Down-regulated or lower (54):
ADARB2 AGFG2 ICAM3 APOC4 BRCA2 COPS8 BCAP29 STUB1 TMEM267 DHX9 POLB ASH1L GINS3 HESX1 CD40 MBNL2 TOP2A GABBR1 AKAP9 COA1 DNAH3 BBLN BMAL1 MACROH2A2 G3BP2
EIF3A LHFPL6 DYNC1LI2 EDNRB RAC2 FKBP4 TPM1 BTF3P11 ANK1 ADGRB3 EPS15 NRP1 ERG KDSR GAR1 NEU2 CDC25A ACTL7A ADI1 PSMD10 DLK2 DOCK9 DYRK2 AMZ2 GAB2
NRSN2 COMT MAPKBP1 ARTN
